Organism: Homo sapiens
Source: Enrichr library LINCS L1000 Chem Pert Consensus Sigs
Set type: genes differentially expressed after treatment with a drug or compound
Resource: https://maayanlab.cloud/sigcom-lincs/#/Download

Up-regulated or higher (247):
ABCC4, ABHD2, ABHD6, ACAT2, ACLY, ACOT9, ACSL1, ACSL3, ADCY1, ADCY2, ALCAM, ALDH1A1, ALDH2, ALDOC, AMDHD2, APEX1, ASAH1, ASB13, ASPH, ASPM, BASP1, BEX4, BICC1, C2CD5, CA2,
CADM1, CANX, CAPG, CAPN2, CAST, CCNB2, CCNG2, CD40, CD79A, CD79B, CD83, CD86, CDH16, CEBPD, CENPF, CETN2, CHN1, CHP1, CKB, CLEC7A, CLIC3, COBLL1, CPA3, CPE, CRISP3,
CTSC, CXCL9, CYP51A1, DBI, DEPTOR, DHCR24, DHCR7, DHRS1, DHTKD1, DMXL2, DNAJA3, DNM1L, DUSP3, DUSP4, EBP, EFR3A, ELOVL6, EPHB2, ERG28, EZR, FABP6, FABP7, FADS1, FADS2, FADS3,
FASN, FDFT1, FDPS, FGF13, FGFR3, FN1, FUCA1, FXYD2, FZD4, FZD5, G0S2, GALNT7, GATM, GLRX, GLUL, GM2A, GNG11, GNPDA1, GPNMB, GPR37, GPRC5B, GPX1, GSDME, GUCY1A1, HCFC1R1,
HHEX, HK2, HLA-DMB, HLA-DPA1, HLA-DQB1, HMGA2, HMGCR, HMGCS1, HMGCS2, HOXA10, HSD17B7, IDH1, IDI1, IFI6, IGFBP5, INSIG1, IRAK3, IRS2, KCNJ15, KCNJ16, KCNK3, KIF20A, KMO, KRAS, L1CAM,
LDLR, LDOC1, LGALS2, LPAR6, LPIN1, LRP8, LSS, LUM, LY6E, LYL1, LYN, MAFB, MAGEA12, MAGEA3, MAGEA6, MAN2A1, MARCKS, MCM6, MGAM, MID1, MMD, MNDA, MRPL15, MSMB, MSMO1,
MYBPC2, NDN, NEU1, NMU, NPC2, NPIPB3, NSDHL, NUSAP1, OLFML2A, OSBPL10, OXA1L, PAX5, PCLO, PCNA, PDZK1, PFKP, PGD, PHYH, PKM, PLPP3, PNPLA3, POLG2, PPARG, PTGER3, PTK2,
PXDN, PYGB, QPRT, RAB32, RAB4A, RBM47, RCBTB2, RGL1, RHOB, RHOBTB3, RIN2, RNASE6, RPS4Y1, RRAGD, RRM2, RTL8C, SC5D, SCAND1, SCD, SERHL2, SERPINA1, SERPINB2, SERPINE2, SERPINF1, SGK1,
SH3BP4, SIRT3, SLC16A6, SLC17A3, SLC25A1, SLC25A46, SLC27A3, SLC2A6, SLC38A10, SLC6A8, SLCO4A1, SLCO4C1, SMPDL3A, SMYD2, SNX5, SOX9, SQLE, STK39, STUB1, STX7, SULT1C2, TBC1D9, TBL1X, TGFBI, TIMM9,
TKT, TMEM135, TMEM97, TMT1A, TPP1, TRIB2, TSPYL5, TULP4, TYMS, UAP1L1, UGT2B28, VAT1, VCAM1, VCL, VEGFA, VPREB3, WASHC4, YWHAH, ZBTB18, ZC2HC1A, ZNF395, ZNF91

Down-regulated or lower (247):
ABCA8, ABCG1, ABCG2, ABHD4, ACKR3, ACSL5, ADCY7, ADGRE5, ADGRF5, ADH1B, AHCYL2, AK1, ALOX5AP, AQP3, AREG, ARID5B, ASPN, ATP10B, ATP1A1, ATP2C2, BAG2, BAMBI, BCAT1, BCL3, BMI1,
BST2, CASP2, CCDC59, CCL20, CCN2, CD55, CD69, CDH19, CDK8, CDKN2AIP, CELF2, CEP76, CFAP20, CFTR, CLDN4, CLEC2B, CLIC5, CLTB, COBL, COL3A1, COMT, CSRP1, CTH, CXADR, CXCL1,
CXCL5, CXCL6, CXCL8, DIPK1A, DLC1, DSG3, DSP, EDF1, EHF, EIF5, EPB41L4B, EPCAM, ESR1, ESRP1, EXOC5, F2R, F2RL1, FABP1, FAR2, FBXO11, FGF9, FKBP11, FOXO1, FUS, FXYD3,
GABPB1, GABRP, GADD45B, GAS1, GASK1B, GCLM, GOLT1B, GPATCH8, GPER1, GPM6A, GPRC5A, GPX7, GRHL2, HCLS1, HIPK3, HIVEP2, HOPX, HSPA4L, HSPH1, IDE, IFI27, IFRD1, IGFBP3, IKZF1, IL32,
IL6R, ITIH5, ITK, ITM2A, KLF10, KLK10, KLK11, KLK6, KLK8, KRT10, KRT14, KRT17, KRT20, KRT5, LAD1, LAMB3, LEFTY1, LMAN1, LPIN2, LSM5, LTBP3, MAPKAPK2, MARCO, MATN2, MCL1,
ME2, MECOM, METRN, MEX3C, MFAP5, MMP12, MPPED2, MSX1, MT1E, MT1H, MT1M, MYB, MYBL1, MYO6, NAP1L2, NELL2, NFATC3, NFIL3, NMRK1, NOTCH1, NR1D2, NVL, P4HA1, PAWR, PDCD4,
PDGFRA, PELI1, PI3, PIEZO1, PKIG, PLAC8, PLAT, PNMA8A, PODXL, POSTN, PPBP, PPP2R5E, PPP3CC, PRF1, PROM1, PRR5L, PSAT1, PSIP1, PSMD13, PSMD4, PSPC1, PTX3, RAB11FIP1, RAB23, RAB25,
RANBP6, RAPGEF2, RARRES1, RBP1, RCAN1, REXO2, RGS2, RGS4, RND1, RNF11, RNH1, S100A8, S100A9, SCEL, SCGB2A2, SEC61B, SEC61G, SELENBP1, SELENOW, SELL, SELPLG, SEMA5A, SERPINA3, SERPINA5, SERPINB6,
SERPINE1, SF1, SIX1, SLC1A1, SLC26A2, SLC39A14, SLC39A8, SLC48A1, SLC6A14, SLPI, SNCA, SORBS2, SOX17, SPINK1, SPOCK2, SPP1, SRGN, SRPX, SRPX2, STK17A, SYT1, TAC1, TANK, TARBP1, TCIM,
TEK, TENT5C, TERF2IP, TGFBR2, TMEM100, TMEM45A, TRAP1, TSPAN13, TSPAN7, TUBB2B, TUFT1, U2AF1, USP6NL, VPS13A, WIF1, XK, XPNPEP1, XPO7, YAF2, YES1, ZBTB38, ZIC1

Gene set: Flumatinib
